Set: NTRK3 knockdown 96h HT29
Species: Homo sapiens
Database: Enrichr library L1000 Kinase and GPCR Perturbations
Set type: genes differentially expressed after knockdown, knockout, mutation or overexpression of the named gene
Resource: https://clue.io/

Up-regulated or higher (300):
GCC1, SPO11, FCGR1A, WIPI2, CNTN6, IGH, ZCCHC14, GPX5, DST, BSN, SCAND2P, ADAM5, NOTCH1, EYA3, HTN3, H2BC13, IL21, SERPINB13, RPS2, SPAM1, RPS20, ADAMTS9, DRD3, HMGCR, NAV3,
AFG2B, PCDH11X, DRICH1, IL17A, HTN1, PCDHB1, TTTY2, ATF5, ZKSCAN5, ADAM7, GLG1, ZNF236, AAGAB, DYNC1LI2, GCFC2, PPEF2, ZBTB7A, TCP11L1, FLRT1, NOX3, EGFR, ZMIZ2, GOLGA6A, POU5F1B, SLC35F2,
H2BC15, TRPV5, RABEP2, TNKS, MROH9, RFX3, AXIN1, NECTIN1, LOC100130331, HARS2, NSDHL, MGAT4C, INSR, DMC1, IMPG1, VENTXP1, SMIM2, TNPO2, SQSTM1, DIAPH3, FMO6P, LOC730227, AOC4P, CYLC1, RNF122,
CDC25C, IFNA6, NDUFA10, KRTAP4-7, SEMA6C, PTENP1, STARD3, GABRR1, CBLIF, KDM4D, MNX1, BCAP31, LOC100131510, TYW1, CTF1, SNTB2, OR2B2, MAGEL2, ARL4D, FBXW4, TCF25, BIN3-IT1, GDPD2, TMEM238L, MED16,
INCENP, LDHAL6B, C14orf93, GNL3LP1, PCDH11Y, IFNA10, KLHDC4, HUS1, IFNA16, ATG4B, SLC25A3, ADGRV1, PREX2, SCIN, CDH9, RPL13, MORC1, EFCAB6, SCN11A, GJA9, DKFZP434C153, HCFC1, GPR45, HTR1D, HNF1B,
TK2, TNR, TBC1D17, SENP5, S100A4, HESX1, FAM66D, COX10, LOC1720, TNIP3, CEBPA, CCHCR1, SOX10, KCNG1, SLITRK3, AGBL3, ALOX12B, TAOK2, KLF8, ZNF770, RBPJL, URB1, OR1A1, RPAIN, FARS2,
OR52A1, RARG, ANKS1B, MS4A5, SUV39H2, GPLD1, RPL39L, EDDM3A, QTRT2, GML, PPFIA3, BMP8A, SIRPB1, USP53, CD58, LCOR, BTK, BTRC, BTC, LRRC37BP1, LINC00837, DDX54, WWOX, DEFB126, TPSG1,
SPICE1, MOGAT2, NRP2, ACOT11, HRH4, ARHGEF4, LINC03124, IFNA2, DHX38, HSF4, ZNF280A, SACK1E, FLJ13224, ETF1, OR12D2, BPESC1, MTMR8, MBTPS1, MRPS27, BAZ1B, ZNF419, RAB11FIP2, RTF1, WDR59, FYN,
SYN2, VPS50, MTNR1B, DDR1-DT, RBM28, RCE1, ACRV1, BRAF, PABPC1, CHEK2, NR2C1, LAGE3, STYXL1, GABARAPL3, AKIRIN2-AS1, ULBP1, AP4E1, KDM6B, FOSL1, CEP41, LOC100507164, ZNF263, EEF1G, MBD2, S100G,
ZSCAN5A, APBB3, SMR3A, MYO7B, MAS1, SAFB, B3GALT5, RARB, EDA, CEP162, SYCE1L, OR7C2, RPL4, ATP8B3, ALKBH4, PKD2L2, SPR, ZNF695, FOXD2, ADAMTS20, MC2R, SLC28A2, SLC15A1, IST1, NFKBIB,
PTPRJ, TAS2R7, CMKLR2, LPO, CNTLN, RPL7, ADCY10, NHERF4, PLOD3, THOC5, NPY2R, MAGEB4, ASIC2, FAM106A, SUCLA2, SEMA7A, INVS, GTPBP1, KATNIP, GNRH1, GRM8, ATP10B, EFL1, TRMO, PIK3C3,
MYO7A, RARS2, USP49, TAS2R16, MIER2, FAM204A, FAM13C, VPS41, NSUN7, SMR3B, PMAIP1, SPG7, POU5F1P3, CEBPB, SLC16A6, ACAD10, CASP9, GDNF, PRPS1L1, CDK13, RUNX2, DPPA4, RPAP1, EEF2, ZNF609

Down-regulated or lower (300):
ABCC8, ABCD2, ACHE, ACTL6B, ADAM20, ADARB2, ADGRB3, ADH5, ADRA1A, ADRA1D, ADRB1, AFF2, AGAP2, AMOT, ANGPT4, ANKRD53, AP4S1, ARHGAP28, ARSD, ART1, ASMTL-AS1, ATF1, ATP2B3, AVPR2, BET1L,
BRME1, BTBD7, C3orf36, CA5A, CACNA1B, CACNA1I, CBARP, CCDC134, CCDC177, CCDC57, CCKAR, CDADC1, CDC25A, CDC45, CDK1, CDKL5, CENPM, CHAT, CLN5, CLUL1, COG2, COL19A1, COQ8B, CPED1, CRACDL,
CROCCP3, CRYBA2, CRYBA4, CRYBB3, CSE1L, CTIF, CUL3, CYP2A7P1, CYP2U1, DCAF15, DCAF4, DCLK2, DENND2D, DFFB, DGCR6L, DHX34, DIS3, DISC1, DNAJC8, DNMT1, DPF3, DUSP6, EPM2A, ESRRB, ETV3,
EVI5, EXOC6B, EXOG, FAM114A2, FAM182B, FBXL8, FBXW10B, FFAR3, FLJ20712, FLT3LG, FNDC11, FOXN2, GABRA3, GABRA6, GABRB2, GABRQ, GADD45GIP1, GAS8-AS1, GCM1, GFI1B, GNAO1, GNAT1, GNG3, GPR39, GRIA3,
GRIA4, GRM1, GUCY2D, H1-1, H2AP, H4C6, HERC3, HES2, HOXD12, HS2ST1, IFT25, IL12RB1, IL27RA, INSL6, INTS15, IQSEC3, ITFG2, JPH3, KCNE1, KLHL22, KLHL35, KLK14, KRT19P2, KRT3, KRT32,
KRT8P12, L3MBTL1, LBR, LINC01711, LINC01963, LINC02249, LOC100287483, LOC100287590, LOC100288594, LOC100294145, LOC100506571, LOC220077, LOC440792, LRIT1, LSM14A, LY6G5C, LYRM9, MAPK11, MASP2, MATN1, MC3R, MKRN7P, MLL4, MMP27, MOB1A,
MON2, MSH6, MTHFR, MTSS2, NCAPH, NCAPH2, NGB, NIPAL3, NKAPD1, NOL12, NOVA2, NTNG1, NTRK3, NYX, OBP2A, OGG1, OPRL1, OR10J1, OR1F1, OR7A10, OSBPL7, P2RX3, PAFAH1B3, PCDHA5, PCMT1,
PDX1, PEX5L, PGM5, PITX3, PKNOX1, PLA2G2E, PMS2P4, POPDC2, POU3F2, POU3F4, PPP1R26, PPP1R37, PPY2P, PRDM11, PRKAA2, PRKACG, PRKCE, PSMC6, PSME1, RAD52, RAI1, RASSF8, RBBP9, RFX1, RFX2,
RGS9, RGSL1, ROCK2, RPA1, RPIA, RPL27, RPL30, RPL39, RPL41, RPL7A, RPL9, RPLP1, RPS10, RPS12, RPS15, RPS23, RPS27, RPS28, RPS4X, RPS6, RXFP3, RYK, S100A13, S1PR2, SAMD4A,
SCP2, SCRT1, SEC14L3, SEC22A, SEMA3D, SFI1, SH3BP2, SHANK1, SHOX, SIVA1, SLC12A4, SLC26A1, SLC4A8, SLC6A11, SLC6A13, SLC6A7, SMYD2, SNAPC3, SNCG, SNTG2, SNX6, SOS2, SPDEF, SPIN2A, SSTR1,
SSTR5, ST7L, SURF2, SYN3, TAB1, TADA3, TAF4, TANC2, TBX1, TCP10L, TLE1, TM2D1, TMCO1, TNFSF11, TNK2, TRAF2, TRIM3, TRMT9B, TRNAU1AP, TRPC3, TRPM3, TTC12, TUB, TUBB7P, TULP1,
UBA7, UBASH3A, UCP3, USP15, USP27X, VWA7, WDR62, WRNIP1, XYLB, YTHDF1, ZCWPW1, ZMYM6, ZNF143, ZNF205-AS1, ZNF221, ZNF253, ZNF324B, ZNF335, ZNF385D, ZNF669, ZNF671, ZNF783, ZNF79, ZNF821, ZP2
